GSE158431 5 V 4 PIOGLITAZONE MOUSE
Mus musculus, Enrichr library RummaGEO DrugPerturbations 2025

Study: GSE158431
Set type: genes differentially expressed after treatment with a drug or compound
Resource: https://rummageo.com/

Up-regulated or higher (217):
Usp48, Prss22, Rcl1, Cry1, Ttc9, Des, Pgam5, Ccdc137, Trim72, Slc1a4, Steap1, Garin4, Fosb, Tac1, Plcxd2, Tfpi2, Xpot, Gsto1, Tnfrsf12a, Amfr, Plagl1, Abcf2, Krt40, Aldh18a1, Glis3,
Ank, Rrp9, Itga7, Emp1, Dusp5, Tmed5, Hmga2, Pck2, Hbegf, Tars1, Gtf2f1, Erlin1, Wdr77, Nolc1, Sars1, Gemin5, Perp, Baz1a, Stip1, Hsph1, Naa25, Phf10, Tuba1c, Mars2, Atic,
Plet1, Cct7, Abcb1b, Psmd11, Rai14, Slc25a5, Rybp, Cct2, Dmtf1, Lactb, Iars1, B3galt6, Pus7, Srxn1, Got1, Acvr1, Alg10, Prr35, Arc, Myc, Trib3, Slc4a11, Mthfd1, Atf4, Tent4b, Cryab,
Cct3, Cldnd1, Ftsj3, Gclc, Mdn1, Polr1e, Aen, Srm, Ogfod1, Sowahc, Polr1b, Rab39b, Srsf1, Gjb1, Eif4g2, Nsun2, Gss, Sv2c, Ptges3, Eprs1, Stbd1, Baalc, Ola1, Slc7a6, Set,
Simc1, Larp1b, Nanos1, Hspd1, Tfdp1, Rbm27, Hspa9, Klhdc8a, Mcl1, Timp1, Ctps1, Idh3a, Neto2, Eif5, Glipr2, Dr1, Ifrd1, Gpt2, Sh2d5, Srsf2, Cltb, Hax1, Hnrnpf, Heatr3, Rcc1,
Chchd4, Nop14, Mthfd2, Cep126, Aldh1l2, Ermp1, Cnih1, Hars1, Serpine1, Nat10, Rock2, Utp20, Rmp64, Iqcn, Slc38a2, Prkci, Farsb, Eea1, Mcu, Top6bl, Fosl1, Psat1, Psph, Plaur, Nuak2,
Asns, C1qbp, Ppl, Nkrf, Scn4a, Elovl7, Ddx21, Penk, Cct6a, Anp32b, Lsm12, Lrpprc, Ube2f, Hmga1, Nupr1, Gch1, Hsd17b12, Ipo5, Gpat3, Nop16, Mrto4, Yars1, Osmr, Utp4, Stk40,
Nptx1, Aatf, Gars1, Gadd45a, Aars1, Nars1, Strap, Odc1, Cth, Nop2, Bcat1, Gfpt2, Cars1, Resf1, Nup210l, Heatr1, Rxylt1, Hmcn2, Slc7a3, Slc7a1, Taf4b, Eif4ebp1, Peg10, Flnc, Zmynd19, Rrn3,
Ppa1, Pa2g4, Npm3, Gprc5a, Sdad1, Crisp1, Slco2a1, Mars1, Ptges, Usp39, Nop56, Rrp12, Camk1d, Eaf1, Trmt61a

Down-regulated or lower (228):
Aass, Abca9, Ablim1, Acad11, Ache, Acy3, Adam11, Adamtsl1, Agt, Agtr2, Aire, Aldoc, Alpk1, Anapc13, Angptl1, Ank3, Aoc3, Apcdd1, Arhgef9, Armh1, As3mt, Auts2, Bambi, Bbs2, Bphl,
Ca11, Cabcoco1, Calm3, Calml4, Capg, Cbln3, Cc2d2a, Ccdc148, Ccdc171, Ccdc28a, Cd180, Cdh6, Cdh8, Cdk19, Celf2, Cfap70, Chrna10, Clic5, Cmtm5, Cntn3, Colgalt2, Crispld1, Cryl1, Ctso, Cubn,
Cxxc4, Cybrd1, Daam2, Dach1, Dbp, Ddi1, Dgki, Dpyd, Dpysl2, Dusp19, Efcab12, Efemp1, Efhc1, Efhd1, Efr3b, Eno3, Enox2, Enpp3, Ephx2, Erich3, Esm1, Fam114a1, Fancd2, Fcgrt, Fgd2,
Fgf14, Fggy, Fkbp9, Fn3k, Foxp2, Frmd4b, Fxyd1, Gabra1, Gabrb2, Galm, Galnt17, Gask1a, Gli1, Gng7, Gpx7, Grxcr2, Gstt1, Gucy1a1, Hecw2, Igf2, Ikbke, Il18, Inpp4b, Itga8, Kazald1,
Kctd12, Kctd14, Kif6, Kif9, Kndc1, Ldb2, Lingo4, Lmntd1, Lmo3, Lmod1, Lrrc36, Lrrc4c, Lrrc75b, Lrrn1, Maged2, Maml2, Mettl24, Mgmt, Mpped2, Mtmr11, Mturn, Mybpc1, Mycbpap, Myh6, Myl9,
Myo6, Naalad2, Ncald, Nckap5, Nde1, Ndnf, Negr1, Nfia, Nos2, Noxa1, Noxo1, Npffr2, Nr3c2, Nrep, Nt5c2, Nubpl, Ogt, Olfml1, Olfml3, Otor, Pamr1, Paqr6, Paqr8, Pcdh18, Pde1c,
Pdgfc, Pdgfra, Pdzrn4, Pgm5, Phkb, Phyh, Pid1, Pik3cg, Pipox, Pla2r1, Plcb2, Pld1, Plekhg1, Plpp4, Plxdc2, Pnliprp1, Ptgr2, Ptprd, Ptprt, Pygl, Pyroxd2, Rab13, Rab3b, Rag1, Rasgrp3,
Rbms3, Rbpjl, Rdm1, Rlbp1, Rnasel, Rnf112, Rnf144a, Rnf180, Rorc, Rspo2, Rxfp3, S100a4, S100b, Scrn1, Sec16b, Sfrp1, Siae, Slc16a7, Slc2a12, Slc30a10, Slc44a3, Slpi, Smim20, Sox5, Sox8,
Spata24, St3gal4, Stox1, Sulf2, Syt1, Tafa3, Tatdn3, Tbl1xr1, Tcerg1l, Tef, Tmem106c, Tmem132c, Tmem252, Tns3, Tppp3, Tspoap1, Ttc12, Txlnb, Unc5c, Vwc2, Wdr72, Wipf3, Ypel2, Zfp536, Zfp608,
Zmym6, ZNF221, ZNF648
